Organism: Rattus norvegicus
Source: Enrichr library TG GATES 2020
Set type: genes differentially expressed in rat or human cells and tissues after a compound
Resource: https://toxico.nibiohn.go.jp/english/

Genes (84):
Abcg8, Adss1, Ajuba, Arrdc3, Bdh2, Cdc42ep4, Cish, Creg1, Cxcl1, Cxcl10, Cxcl9, Cyp17a1, Cyp2j3, Dapk1, Dido1, Dipk2a, Dnajb6, Dusp1, Exph5, Foxa2, Gadd45a, Gadd45g, Gck, Glcci1, Gpr137b,
Gpt, Gstt2, Hcst, Herpud1, Hes1, Hhex, Homer1, Ier2, Ier3, Ier5, Inmt, Insig1, Irf1, Irs2, Itsn2, Jchain, Jun, Klf2, Klf3, LOC102553917, Meis1, Mif, Mmd2, Mpzl2, Mx1,
Nat8f5, Nceh1, Nedd9, Net1, Nfil3, Nnmt, Nutf2, Pde4b, Per1, Phldb2, Pik3r1, Plcxd2, Plk2, Pxmp4, Rasgef1b, Rcan2, Rec114, Rnf125, Rprm, Rtp4, Skil, Slc16a6, Slc25a25, Slc34a2, Sox17,
Stard13, Tcn2, Tet3, Tmprss2, Trib1, Ugt2b, Vav2, Vps37b, Wsb1

Gene list: 24hr tiopronin
